Organism: Rattus norvegicus
Source: Enrichr library DrugMatrix
Set type: genes differentially expressed in rat or human cells and tissues after a compound
Resource: https://ntp.niehs.nih.gov/drugmatrix/

Up-regulated or higher (342):
Psma5 Hspb6 Plaat3 Srgn Spcs3 Copb2 Rab5a Pth2r Ivd Dnpep Tfam Cox18 Hsbp1 Acox1 Cipc Crat Ddit4l Acyp1 Sdf4 Ppfibp1 Dync1i2 Mmp14 Mylk3 Grpel1 Bag1
Cdv3l1 Pelo Tcea3 Cyb5b Ndufb5 Rrp7a Cox17 Mrpl27 Pxmp2 Sorbs2 Wbp2 LOC690109 Tsc22d1 Hspa4 Amfr Napa Psma4 Rpl6 Btf3 Sirt5 Rbm18 Chpt1 Isoc2b Pccb Swi5
Lgalsl Cox7b Vmp1 Vdac2 Ibsp Bzw2 Gypc Pln Dcn Tmod1 Timm10 Wsb2 Pde4dip Sf3b2 Rpl39 Ccnt2 Sod2 Cox6a2 Rangrf Ugp2 Mrpl30 Retreg1 Nedd4 Spink8 Hnrnpk
Uqcrh Csde1 Sypl1 Kcnk3 Acadm C17h6orf62-ps1 Atp5pb Ybx3 Mfge8 Man2c1 Slc16a1 Rps20 Akap1 Ece1 Nme2 Sod1 Memo1 Sulf2 Sdhd Mtx2 Fundc1 Txlnb Bpnt1 Depp1 Canx
Map2k1 Sesn1 Ift81 Aifm1 Me3 Zfp330 Nit1 Sctr Ankmy2 Atp5f1c Dcxr Babam2 Slc4a1ap Schip1 Ypel3 Slc12a7 LOC685548 Rps11 Apoo Rpl23 Dnaja2 Psenen Acaa2 Jup Gja1
Ybx1 Abcf2 Cxxc5 Cpt1b Aoc3 Bud31 Macrod1 Dlc1 Isg20l1 Ndufa10l1 Rps6 Echs1 Mrps27 Snx33 Ddi2 Bsg Mllt6 Ckm Nr1d2 Slc30a9 Atp5f1d Rbpms2 Pdk2 Psma6 Tprg1l
H1f0 Acads Oxr1 Nomo1 Tpt1 Cx3cl1 Cpd Ppp1r3c Plpp7 Sln Gstp1 Exosc5 Rnasek Bckdhb Rpsa Fahd2a Psmb7 Me1 Nrbp2 Mfn2 Rbbp7 Itga7 Nnt Acsl1 Cd74
Kctd1 Plxnb1 Trim63 Acadvl Hrc Kars1 Pnpla2 Dlat Ap1s2 Hspa5 Pdk1 Penk Puf60 Fitm1 Aqp7 Serf2 Pdp1 Bag3 Srsf5 Ldhb Pklr Etfb Pebp1 Mypn Eef1g
Ctsf Herpud1 Acat1 Nol3 Snrpb Ccni Mrps35 Alpk3 Rbis Afg3l2 Sts Clic2 Acot13 Mrpl53 Acy1 Cryab Vdac3 Cd36 Asah1 Krcc1 Kansl3 Lamtor1 Lamp1 Ccng1 Ciapin1
Vegfa Ndufb7 Ccl6 Mdh1 Klf15 Man1c1 Slc6a8 Commd8 Pgap6 Tcp11l2 Trim72 Plpbp Hibadh Fabp4 Cycs Kmt5c Agl Pyroxd2 Fam162a Dars1 Nexn Ldhd Acss2 Ndufv2 Gpnmb
Spop Myl3 Snn Tm9sf2 Selenop Sorbs1 Hspb8 Tmem50b Obscn Tmem14c Cops2 Coq10a Dync1li2 Arl6ip5 Tmem38a Anapc11 Tpm1 Slc25a4 Rab29 Eef1b2 Cxcl11 Decr1 Pgm5 Adprhl1 Zfx
Rpl10 Nipsnap1 Ndufb8 Selenoh Pdcd6 Pdia3 Wdr45 Ppm1b Lix1l Bckdk Guk1 Fth1 Nop53 Rab6a Gadd45a Alkbh3 Rnf10 Clic5 Ptgr1 Sdcbp Trex1 Mccc1 Cul3 Hprt1 Dhdds
Gbe1 Armc10 Tmem126a Adam10 Pfdn5 Ivns1abp RT1-DMb Mdh2 Kcna2 St3gal6 Ube2b Cox8b Mrpl42 Cyp2e1 Gpc1 Fdft1 Actr10 Gyg1 Tmt1a Suclg1 Samm50 Ndufs2 Mrpl45 Hadhb Hspe1
Clpx Glul Tnni3 Mpc1 Clu Mrpl28 Ciao2b Psmb3 Ptpn11 Abcf1 Habp4 Card19 Hbp1 Emc3 Pkig Acadl Fam111a

Down-regulated or lower (258):
Abi1, Acp6, Acta1, Acta2, Actn2, Adam15, Adamts9, Adgre5, Adora3, Agrn, Ahdc1, Akt1, Alas1, Alas2, Alox15, Ankrd10, Anxa1, Anxa5, Araf, Arhgap21, Arhgef7, Arl2bp, Atp5mc2, Atp5mc3, Atp5po,
Atp6ap2, Baat, Banf1, Bpgm, Bri3, C13h1orf115, C19h1orf198, C1h11orf58, C1qbp, Calm2, Casq1, Casq2, Cav1, Cavin1, Ccn3, Ccnd2, Cdc42, Cdip1, Cfl1, Chst10, Cidea, Cisd1, Col1a1, Col4a1, Col4a5,
Col5a1, Col6a1, Col6a3, Copz2, Cox5a, Crym, Csrp1, Csrp3, Dab2ip, Ddx6, Degs1, Dennd5a, Dot1l, Dram2, Dsp, Dstn, Dusp3, Dynll1, Dyrk2, Efnb3, Egln1, Ehd2, Eif4a1, Eln, Ergic1,
Esam, F8, Fads3, Fem1b, Fez2, Fh, Fhl1, Fhl2, Flna, G0s2, Gask1b, Ghdc, Glod5, Gnb1, Gpx3, Hacd1, HIAT1, Hip1, Hk1, Hmga2, Hmgn1, Hopx, Hrg, Hspa8, Hspb7,
Id1, Id3, Idh3g, Ifngr1, Igfbp5, Il16, Inha, Inhbe, Inpp5a, Isyna1, Itgb1bp2, Itpa, Jam2, Kdelr2, Khdc4, Pnp, Kmt2b, Lamb1, Ldha, Lgals3bp, Lman1, Lmcd1, LOC120101643, LOC679725, Loxl1,
Ltbp4, Luc7l2, Mast4, Med1, Mef2a, Mfap5, Mgp, Micos10, Mlip, Mmp2, Mrpl15, Mrps16, Msl1, Msl2, Myadm, Mybpc3, Myh11, Myh9, Ndel1, Ndufa3, Ndufa5, Ndufaf8, Ndufb11, Nfib, Nlgn2,
Nrep, Nudt4, Obscn, Ola1, Pabir1, Palm2akap2, Park7, Pcmtd2, Pcolce, Pdk4, Pdlim1, Pdlim3, Pecr, Pfdn1, Pgam1, Phospho1, Pitpnb, Pkdcc, Pkp2, Plat, Plbd1, Plcg1, Plekha1, Pmp22, Podxl,
Pole4, Popdc2, Postn, Ppif, Ppp2r1b, Ppp4r1, Prdx1, Prkar2a, Prph, Rack1, Rbmx, Rcan2, Retsat, RGD1561181, Rhoa, Rhoc, Rpl29, Rps15, Rps17, Rps19, Rps3a, Rtl8a, Rtn1, S100a4, Sdhb,
Serpinh1, Sgcb, Sh3bgr, Shank3, Shmt2, Slain2, Slc25a3, Slc2a4, Slc35f5, Slc38a2, Smad5, Smpd1, Snx3, Sox18, Sparc, Sptbn1, Stard7, Stat3, Stt3b, Sub1, Tacr1, Tagln, Tagln2, Tardbp, Tars2,
Tfrc, Tgm2, Tigar, Tle5, Tln1, Tmcc2, Tmed7, Tmed9, Tmem256, Tmem65, Tnfrsf12a, Tnks2, Tns1, Tob2, Tomm22, Tpm2, Tpm4, Tppp3, Tsc22d4, Tsen34, Tspan3, Tuba1b, Tubb4b, Tubb5, Ucp2,
Uqcc2, Vim, Vps51, Xirp1, Ywhah, Zfand6, Zfp142, Zfp219

Set: Fluoxetine-52 mg/kg in CMC-Rat-Heart-1d
